FLT4
Homo sapiens, Harmonizome dataset LINCS L1000 CMAP CRISPR Knockout Consensus Signatures

fms-related tyrosine kinase 4. This gene encodes a tyrosine kinase receptor for vascular endothelial growth factors C and D. The protein is thought to be involved in lymphangiogenesis and maintenance of the lymphatic endothelium. Mutations in this gene cause hereditary lymphedema type IA. [provided by RefSeq, Jul 2008] (NCBI Entrez Gene Database, 2324)

Link: https://ncbi.nlm.nih.gov/gene/2324
Set type: gene perturbation
Association: gene-gene associations by differential expression of gene A following perturbation of gene B
Measurement: gene expression by L1000 assay

Increased expression (250):
HERPUD1, DNAJB9, DKK1, IFI27, SPRED2, HSPA1A, ISG20, DDIT3, CXCL13, GPM6B, ZMAT3, ARMCX3, LXN, MT1E, LMO2, MT1H, IL6ST, PHLDA1, PLIN2, MT2A, CHAC1, MAP1LC3B, CHI3L2, BMP4, MT1G,
CDKN1A, H2BC5, RGS4, MT1F, CXCL8, MT1HL1, P2RX5, SAT1, MT1X, CD55, ARPP19, CEMIP, RPS27L, DHRS2, SH3GLB1, MCL1, MGP, PTP4A1, ARHGEF3, PMAIP1, IFI6, LY96, CTTN, FABP7, HSPH1,
S100A10, IGFBP5, NMD3, MEN1, POU2AF1, HOMER1, TNFSF10, FGF13, CEACAM1, HSPA5, TM4SF1, PLK2, GAP43, HS2ST1, RELB, EGR2, ZNF91, GREB1, LTF, MKNK2, HOPX, CHPT1, CSRP3, PPP1R16B, GCH1,
AIM2, LGALS3BP, EFHD1, HSPD1, ASNS, CNTN1, LYRM2, NRCAM, LUM, ABAT, NAMPT, ID3, MAN2A1, ARMCX6, SLC6A14, ARID4A, NRBF2, EIF5, SERINC1, CD3D, UNC45A, SLC26A3, RNF167, CKS2, SLC35A3,
SERPINA3, PSMD4, IER5, FKBP11, TAF9, HNMT, ADO, SLC2A10, ARPC3, DNAJC12, BEX4, ANXA3, REL, RIPK2, PNO1, JAM2, RAD23B, ISG15, IRF4, POSTN, CHMP5, CTSH, ATP6V1D, SELENOF, ATP6V1G1,
ANXA2, STK17A, SPIB, HSPE1, PFDN4, SEL1L3, PHF11, RAB8B, IMPA1, CCDC6, TRH, PMP2, MEG3, KLHL24, NEFM, TESC, ATP6V1C1, CD83, DNAJA1, FABP5, GMFG, IFIT3, SLC35D1, NEU1, NIBAN1,
HSP90AA1, TSC22D1, UQCRH, RSL1D1, ERP44, SOBP, ADPRM, ACTA2, NDUFB5, RPL26, SCG5, RABGGTB, PTGER4, CA2, GULP1, CCND2, ZBTB10, ELL2, TPD52L1, GPRC5A, TENT5A, GNAS, IFI44L, DUSP5, TMEM59,
MYO1C, RBMS1, RRAGD, ZNF281, IRF7, IFIT5, ANXA2P2, RNASET2, SELENOT, BTG2, MT1M, EIF2AK3, HEY1, REEP5, DNAJB4, MEX3C, WASHC4, MOB4, GBP2, CCNG1, RIOK2, RAB3GAP2, NSA2, PRPH, LGALS3,
SLC25A46, KYNU, EPCAM, SPARCL1, B2M, MRPS30, GTF2B, S100P, GNA13, NT5C3A, IFIT2, PEG3, POLDIP2, CADM1, PHACTR2, DTNA, ZNF277, TSPAN31, HSD17B12, SIAH2, RFTN1, SLC7A11, ATP6V0E1, HOXA1, HACD3,
MARCKSL1, SLC30A1, HMBOX1, RPS26, TNFAIP3, HTR2B, SERP1, RTCA, CRABP1, SLC5A6, GRAMD2B, GDI2, SSR3, KDM3A, FGF1, ABLIM1, RAB1A, SMPDL3A, IKZF5, LSM5, MRPS16, LHFPL2, ADM, DPP8, STX12

Decreased expression (248):
S100A8, RPS4Y1, S100A9, FGFR3, RAPSN, DEGS1, KIAA0930, SCGB2A1, CEBPA, FIS1, FOXM1, SDC2, NVL, KRT6A, S100A2, FADS1, FASN, COL1A2, SDC1, RIPK4, SEMA3C, HOXC10, ADAMTS1, TPM2, COPS7A,
HOXB2, FAM13A, DHCR24, PLXNB2, APMAP, SLC2A4RG, TRIP13, DAPK1, BCAT2, BIRC5, P3H2, CELSR1, PCOLCE, JPT2, IMPA2, PPP1R14B, IDH2, SLC4A2, NXN, EIF1AY, NT5DC2, LDOC1, PTMS, ANPEP, DYNC2H1,
COL7A1, SKP2, MCM7, PDGFRL, SKIC2, ZNF395, DDX39A, TMEM45A, TPSAB1, RNASE1, ELN, SRC, IFITM2, CP, GRB7, IL7, PLCB3, AHNAK2, MUC4, FEN1, GINS1, INTS1, DIPK1A, KIF4A, AKAP8,
CENPB, CSK, TECR, ESRP2, POLD2, TNNT1, CCNF, EPHB4, AGTR1, RTN3, RXRA, SEPTIN10, CDC25B, LIG1, MLF2, CACNA2D2, BPHL, LOXL1, AGRN, CKAP4, LAMA5, OTUB1, SLC6A8, MCM5, TARDBP,
EMX2, AQP3, CSTA, IFT81, SFN, AKR7A2, NAGA, PAFAH1B3, PLXNB1, MAZ, MUC16, GALNT11, PCGF2, NSD2, CALR, F12, C6, TMPRSS4, TSPAN4, MNDA, GAS1, TLN1, TWIST1, SPRR1B, HABP2,
HOXC6, VARS1, SLC3A1, COXFA4L2, LBR, RAD51AP1, CD9, ACTN4, COL18A1, ESPL1, CTBP1, ASRGL1, IPO9, NNMT, PRRC2A, MYBL2, PRUNE2, HACL2, LGR5, YKT6, TOX3, IFITM3, KDM5D, ZNF274, CNPY3,
SLC25A1, BUB1B, DGKZ, ALDH4A1, KIF18B, SERPINB3, GGA1, NUCB1, STK32B, AXL, C4BPA, WDR13, CDC42BPB, MFHAS1, ACACA, TNFRSF1A, FLOT1, PPP1R3C, NAA40, CFD, TRIM29, OGDH, RBFOX2, SERPINB6, FBLN2,
ARNT2, ITGA4, EGFL7, PTGS2, UBAC1, CLCA2, CUEDC1, NMU, LY6E, SEMA3F, LUC7L3, CHST1, TK1, PHLDB1, PRC1, MN1, TOMM40, NUP62, ABCC4, ROBO1, POLE, IDH3B, CARD10, KIF20A, UQCRC1,
PRKCSH, NUDCD3, TMSB15A, NTS, NR5A1, SCNN1A, IPO13, NQO2, MMP10, DCXR, NCAPD3, CYP2A6, LAMC1, SPON2, ZNF589, CYP2B6, DLGAP5, FCGR3B, ACAD8, MAT2A, SHMT1, BAD, TSPO, MYCL, MLEC,
EIF3B, ECT2, PDLIM7, PRR5, CIC, ENO2, KRT5, PKD2, DSE, ISYNA1, CTSK, DDX3Y, TRIM28, NELL2, SCGB1A1, ATP5F1D, RAF1, PAXIP1, EHHADH, WDR6, NUBP2, ACADVL, RPA1
